Ferulic acid_PANC-1
Homo sapiens, Harmonizome dataset Tahoe Therapeutics Tahoe 100M Perturbation Atlas

Ferulic acid perturbation in PANC-1 cell line (Tahoe Therapeutics)

Set type: drug perturbation
Association: gene-drug perturbation associations by differential expression of gene following drug perturbation
Measurement: gene expression by RNA-seq

Increased expression (100):
SUPT5H SERPINE1 MYH9 KCNMA1 SEPTIN9 TRIO PLEC EEF2 COL18A1 FBL EGR1 FOSL1 HNRNPL AKT2 EEPD1 PABPC1 PTMA NAV2 LOC112694756 YBX1 P4HB NCOR2 ANKRD11 TMSB10 CTBP2
VEGFA FLNA PSMC4 FLNB ERGIC1 RERE ADAM17 PAF1 SMAD3 UAP1 TIMM50 HNRNPA1 ZCCHC7 LENG8 DDIT4 RPL3 L1CAM HSPG2 CALR BHLHE40 HPCAL1 FMNL2 NONO HUWE1 UPP1
RPL23 NUP58 NOLC1 PRRC2A COPA PTPRJ TNIP1 JUN ITPR3 SREBF2 DNAJB6 CD109 RPLP0 PAK4 CMIP PXDN AHDC1 UBR4 H1-0 FUS PLAU SF3B1 PRDM16 ATXN2L PTP4A2
RASA3 EPHA2 KRT8 RACK1 SLCO4A1 WDR43 MSN PPDPF TFG SPAG9 RPS10 SHB ACTN1 GNPDA1 USP36 RAD23B NUMA1 HSPA9 PKM RNASE12 NFKBIA PTTG1IP ARID1A KRT18 MIDEAS

Decreased expression (100):
AKAP12 RPS16 ERRFI1 VIM ITGA2 ASPH TBC1D8 WWTR1 CENPF AHNAK TM4SF1 DST RPS2 PITPNC1 NPM1 JMJD1C SCD ZNF780B BIRC2 ARHGAP29 DSTN SAMD4B VCL NFE2L2 HERC4
EFNA5 ATRX KTN1 PHF14 EIF4G3 KCNQ5 STAT1 SMYD3 EIF4G2 BIRC3 ATM USP34 MYO9A HSP90AA1 VMP1 SDK1 SBF2 ZBTB20 TOP2A LARS1 MBD5 DSCAM SMC4 ODF2L THOC2
RTN4 TPX2 NF1 TPT1 GLCCI1 NUCKS1 ZC3H12B CARD18 PNISR CCDC88A TXNRD1 ZNF292 EHBP1 PDE3B CEP350 TAF1D FBXL17 IMMP2L MYBL1 VPS13B SEMA3C DEK GOLGB1 RPLP2 ANKRD12
ALCAM CDK13 UTRN HSPD1 ASPM RABGAP1L ANO6 ANKHD1 ZFR BMERB1 FAF1 NT5E REV3L OSMR CD44 PARP14 GAPDH ERO1A SPIDR NIPBL ANKIB1 ZNF638 RPL4 ITPR2 RPLP1
